# SEM1

Organism: Homo sapiens
Source: Harmonizome dataset CM4AI KOLF21J CRISPRi Gene Perturbation Atlas
Set type: gene perturbation
Association: gene-gene perturbation associations by differential expression of gene A following perturbation of gene B
Measurement: gene expression by RNA-seq

SEM1 26S proteasome subunit (NCBI Entrez Gene Database, 7979)

Increased expression (38):
ZC3HAV1 SAXO2 ZNF568 SLC2A10 CEP55 TDRKH SYCE2 SLC15A3 ZDHHC6 ADAMTS1 CRTC1 LURAP1 ZNF439 IFT20 CCNG2 THG1L AMPD3 PXK TTC13 DIS3 VWA2 SNCAIP NOX3 B4GALNT4 CKMT2
PAQR8 HLA-DMA CDYL2 SNX10 NRG1 GPN3 ANAPC13 ATXN7L1 RFC2 CDA ANKAR SLC2A8 PLAA

Decreased expression (103):
- TTC8 (tetratricopeptide repeat domain 8)
- MRM1 (mitochondrial rRNA methyltransferase 1)
- PACS1 (phosphofurin acidic cluster sorting protein 1)
- ZBTB48 (zinc finger and BTB domain containing 48)
- ADCK1 (aarF domain containing kinase 1)
- STAM2 (signal transducing adaptor molecule 2)
- ZNF12 (zinc finger protein 12)
- ZNF780B (zinc finger protein 780B)
- IGFBPL1 (insulin like growth factor binding protein like 1)
- PIGF (phosphatidylinositol glycan anchor biosynthesis class F)
- TMEM63C (transmembrane protein 63C)
- PAIP2B (poly(A) binding protein interacting protein 2B)
- LRRC69 (leucine rich repeat containing 69)
- SIRAL2 (SIR2 antiphage like 2)
- ACTR6 (actin related protein 6)
- SLC35B3 (solute carrier family 35 member B3)
- ATXN1 (ataxin 1)
- RPS6KA1 (ribosomal protein S6 kinase A1)
- WDR54 (WD repeat domain 54)
- ZBED11 (zinc finger BED-type containing 11)
- TACC2 (transforming acidic coiled-coil containing protein 2)
- DOT1L (DOT1 like histone lysine methyltransferase)
- SPSB3 (splA/ryanodine receptor domain and SOCS box containing 3)
- LRWD1 (leucine rich repeats and WD repeat domain containing 1)
- SLC41A3 (solute carrier family 41 member 3)
- MED26 (mediator complex subunit 26)
- LPIN1 (lipin 1)
- OTUD3 (OTU deubiquitinase 3)
- MICOS13 (mitochondrial contact site and cristae organizing system subunit 13)
- SELENOP (selenoprotein P)
- TMT1A (thiol methyltransferase 1A)
- MRFAP1L2 (Morf4 family associated protein 1 like 2)
- PGCKA1 (PDCD10 and GCKIII kinases associated 1)
- TTC7A (tetratricopeptide repeat domain 7A)
- RBMS2 (RNA binding motif single stranded interacting protein 2)
- PIK3CA (phosphatidylinositol-4,5-bisphosphate 3-kinase catalytic subunit alpha)
- TMEM18 (transmembrane protein 18)
- SETDB2 (SET domain bifurcated histone lysine methyltransferase 2)
- CENPB (centromere protein B)
- PRR5 (proline rich 5)
- PSMC3IP (PSMC3 interacting protein)
- ZFP1 (ZFP1 zinc finger protein)
- HIF1AN (hypoxia inducible factor 1 subunit alpha inhibitor)
- MOCOS (molybdenum cofactor sulfurase)
- SLC33A2 (solute carrier family 33 member 2)
- CLCN7 (Cl-/H+ antiporter 7)
- CHCHD5 (coiled-coil-helix-coiled-coil-helix domain containing 5)
- AGAP3 (ArfGAP with GTPase domain, ankyrin repeat and PH domain 3)
- TMEM51 (transmembrane protein 51)
- ANKFY1 (ankyrin repeat and FYVE domain containing 1)
- MORN4 (MORN repeat containing 4)
- FCF1 (FCF1 rRNA-processing protein)
- RBMXL1 (RBMX like 1)
- AMT (aminomethyltransferase)
- SAMD1 (sterile alpha motif domain containing 1)
- PYCARD (PYD and CARD domain containing)
- PLBD2 (phospholipase B domain containing 2)
- GPR19 (G protein-coupled receptor 19)
- TNXB (tenascin XB)
- LHFPL4 (LHFPL tetraspan subfamily member 4)
- EXOSC3 (exosome component 3)
- XYLT2 (xylosyltransferase 2)
- ZBED3 (zinc finger BED-type containing 3)
- TESC (tescalcin)
- GYS1 (glycogen synthase 1)
- ALG2 (ALG2 alpha-1,3/1,6-mannosyltransferase)
- RAVER1 (ribonucleoprotein, PTB binding 1)
- ZNF561 (zinc finger protein 561)
- FXYD5 (FXYD domain containing ion transport regulator 5)
- DMWD (DM1 locus, WD repeat containing)
- KCTD14 (potassium channel tetramerization domain containing 14)
- ZNF622 (zinc finger protein 622)
- ZBED5 (zinc finger BED-type containing 5)
- TRMT44 (tRNA methyltransferase 44 homolog)
- ALDH3A2 (aldehyde dehydrogenase 3 family member A2)
- PFKL (phosphofructokinase, liver type)
- MME (membrane metalloendopeptidase)
- ABHD6 (abhydrolase domain containing 6, acylglycerol lipase)
- CCDC136 (coiled-coil domain containing 136)
- SPC24 (SPC24 component of NDC80 kinetochore complex)
- SFXN4 (sideroflexin 4)
- COX7A2 (cytochrome c oxidase subunit 7A2)
- ATP5MC1 (ATP synthase membrane subunit c locus 1)
- WWC3 (WWC family member 3)
- AEBP1 (AE binding protein 1)
- NMRK1 (nicotinamide riboside kinase 1)
- TAMM41 (TAM41 mitochondrial translocator assembly and maintenance homolog)
- TMEM184C (transmembrane protein 184C)
- DNAJB1 (DnaJ heat shock protein family (Hsp40) member B1)
- ZNF552 (zinc finger protein 552)
- SERINC2 (serine incorporator 2)
- SURF1 (SURF1 cytochrome c oxidase assembly factor)
- MYG1 (MYG1 exonuclease)
- ZNF76 (zinc finger protein 76)
- LIAS (lipoic acid synthetase)
- MX1 (MX dynamin like GTPase 1)
- EIF4ENIF1 (eukaryotic translation initiation factor 4E nuclear import factor 1)
- CPE (carboxypeptidase E)
- HMCES (5-hydroxymethylcytosine binding, ES cell specific)
- IFT27 (intraflagellar transport 27)
- TACR1 (tachykinin receptor 1)
- KIAA1549L (KIAA1549 like)
- GET1 (guided entry of tail-anchored proteins factor 1)
